Organism: Homo sapiens
Source: Harmonizome dataset LINCS L1000 CMAP Signatures of Differentially Expressed Genes for Small Molecules
Set type: small molecule perturbation
Association: gene-small molecule associations by differential expression of gene following small molecule perturbation
Measurement: gene expression by L1000 assay

Increased expression (63):
1060P11.3, BAG3, CALR, CDK2AP2, CHORDC1, CRELD2, CST3, CXCL13, DDIT3, DNAJA1, DNAJB1, DNAJB6, DNAJB9, DUSP2, EIF2AK3, FKBP11, GABRP, GUSBP11, HERPUD1, HLA-DQA1, HSP90B1, HSPA1A, HSPA5, HSPA6, HSPA8,
HSPH1, HYOU1, IGHD, IGHM, IGKC, IGKV1-5, IGKV3-20, IGKV4-1, IGL, IGLJ3, IGLL3P, IGLV1-40, IGLV2-23, IGLV3-19, JMJD6, LIMA1, LRRC59, MANF, NUCB2, OXTR, PDE4B, PDIA4, PDIA6, PODXL, PTGES,
RAD9A, RARRES1, RGS1, SCGB2A1, SDF2L1, SERPINH1, SIK1, SLC35B1, SLC4A4, SLC6A14, TCEAL9, TESC, TSPAN13

Decreased expression (43):
- COL1A2 (collagen type I alpha 2 chain)
- INSIG1 (insulin induced gene 1)
- ADRB2 (adrenoceptor beta 2)
- LOXL2 (lysyl oxidase like 2)
- GATA2 (GATA binding protein 2)
- IGFBP5 (insulin like growth factor binding protein 5)
- SDC2 (syndecan 2)
- SCGB2A2 (secretoglobin family 2A member 2)
- BGN (biglycan)
- PCP4 (Purkinje cell protein 4)
- COL1A1 (collagen type I alpha 1 chain)
- AEBP1 (AE binding protein 1)
- CD24 (CD24 molecule)
- RARRES2 (retinoic acid receptor responder 2)
- NFIB (nuclear factor I B)
- WASHC4 (WASH complex subunit 4)
- DCT (dopachrome tautomerase)
- CYTL1 (cytokine like 1)
- KRT15 (keratin 15)
- F2RL1 (F2R like trypsin receptor 1)
- PEG10 (paternally expressed 10)
- EVI2A (ecotropic viral integration site 2A)
- HOXA10 (homeobox A10)
- RPL37A (ribosomal protein L37a)
- EDNRB (endothelin receptor type B)
- CRISP3 (cysteine rich secretory protein 3)
- COLEC12 (collectin subfamily member 12)
- THBS2 (thrombospondin 2)
- CST1 (cystatin SN)
- TFPI2 (tissue factor pathway inhibitor 2)
- SPOCK1 (SPARC (osteonectin), cwcv and kazal like domains proteoglycan 1)
- HES1 (hes family bHLH transcription factor 1)
- ANXA1 (annexin A1)
- SCGB1D2 (secretoglobin family 1D member 2)
- COL6A3 (collagen type VI alpha 3 chain)
- IGFBP2 (insulin like growth factor binding protein 2)
- IGLL1 (immunoglobulin lambda like polypeptide 1)
- FRZB (frizzled related protein)
- FABP5 (fatty acid binding protein 5)
- QPCT (glutaminyl-peptide cyclotransferase)
- CDKN2A (cyclin dependent kinase inhibitor 2A)
- GPNMB (glycoprotein nmb)
- NRN1 (neuritin 1)

Gene set: BRD-A19500257_geldanamycin_BT20_3_h_1.11_um
